Organism: Homo sapiens
Source: Harmonizome dataset Carcinogenome Chemical Perturbation Carcinogenicity Signatures
Set type: small molecule perturbation
Association: gene-small molecule perturbation associations by differential expression of gene following small molecule perturbation
Measurement: gene expression by L1000 assay

Increased expression (22):
- NUDT9 (nudix hydrolase 9)
- MAP7 (microtubule associated protein 7)
- CXCR4 (C-X-C motif chemokine receptor 4)
- ABCC5 (ATP binding cassette subfamily C member 5)
- SLC75A1 (solute carrier family 75 member 1)
- SYNE2 (spectrin repeat containing nuclear envelope protein 2)
- MLLT11 (MLLT11 transcription factor 7 cofactor)
- CBR3 (carbonyl reductase 3)
- MYLK (myosin light chain kinase)
- LPAR2 (lysophosphatidic acid receptor 2)
- INPP4B (inositol polyphosphate-4-phosphatase type II B)
- TERT (telomerase reverse transcriptase)
- TIMM22 (translocase of inner mitochondrial membrane 22)
- DCUN1D4 (defective in cullin neddylation 1 domain containing 4)
- GATD3 (glutamine amidotransferase class 1 domain containing 3)
- CSK (C-terminal Src kinase)
- EXOSC4 (exosome component 4)
- AMDHD2 (amidohydrolase domain containing 2)
- TIAM1 (TIAM Rac1 associated GEF 1)
- PFKL (phosphofructokinase, liver type)
- PWP2 (PWP2 small subunit processome component)
- VGLL4 (vestigial like family member 4)

Decreased expression (17):
IARS2, DHRS7, VAT1, ST6GALNAC2, GTPBP8, PCNA, MAPK13, HMGCS1, HERPUD1, HAT1, REEP5, PRPF4, DNAJC15, PEG10, NLGN4X, LINC02762, CDC25B

Gene list: CRCGN014_HEPG2_3H:G19
methylethylketoxime 39.6 um perturbation at 3 h in HEPG2 (Carcinogenome)
